# MYC KD MOUSE GSE30323 CREEDSID GENE 2609

Organism: Mus musculus
Source: Enrichr library TF Perturbations Followed by Expression
Set type: genes differentially expressed after knockdown, knockout, mutation or overexpression of the named gene
Resource: http://www.ncbi.nlm.nih.gov/geo/

Up-regulated or higher (255):
Adgrg2, Vegfd, Il1rl2, Ppl, Gpat3, Gprc5b, N4bp2l1, Tmem178, Rasl11a, Dbp, Sowahc, Rgcc, Slc37a2, Mterf2, Galnt9, Mettl24, Rtn4rl2, Slc67a2, Nav1, Rasl12, Esr1, Ginm1, Htra4, Tm2d2, Mmp11,
Gnpda1, Parm1, Lpl, FAM183BP, Thbs2, Daglb, Emilin2, Igfbp5, Crlf2, Rasl11b, Arhgap18, Rab29, S100a13, Medag, Gsta4, Uhrf2, Khk, Paqr4, Plekhg6, Gclm, Syce2, Slc10a6, Klf2, Lrrcc1, Slc24a3,
Lztr1, Sbsn, Abca7, Appl2, Rnf125, Col18a1, Foxc1, Pink1, Gstm4, Cdhr1, Niban1, Ppfia2, Rbbp9, Arhgap20, Bmp4, Fuom, Adam23, Slc18b1, Adgrd1, Ogn, Selenop, Magi2, Actn3, Dnaaf4, Tcta,
C1qtnf1, Gjb5, Serpinb9, Higd1c, Mmp19, Tlr1, Fmod, Nhlrc3, Col6a1, Irak3, Tfpi, Prickle2, Gfpt2, Tmem86a, Npr3, Ehhadh, Lbp, Myo18a, Fbxl16, Ifit3, Scara5, Isl1, Ppp1r3c, Artn, Cdo1, Cebpa,
Fgfrl1, Fbxo2, Aldh6a1, Rbm43, Smim1, Manba, Nbea, Mn1, Slc45a3, Srpx2, Col14a1, Sfrp1, Reck, Sema3c, Xdh, Mfsd12, Vdr, Prelp, Cyp26b1, Wif1, Fitm2, Notch3, Calhm5, Tcea3, Pltp,
Pik3ip1, Sesn1, Adamts9, Gda, Pde8a, C4b, Nap1l5, Ccl8, Brinp3, Nat8, Prkag3, Inha, Plpp3, Gpr39, Stac2, Perp, Plxnd1, Lrp11, Igfbp3, Emb, Dnajc12, Idh1, Ldhb, Pdgfra, Rtn4rl1,
Csgalnact1, Tcp11l2, Lrig3, Tmem140, Sft2d2, Gldc, Slco2a1, Klhl29, Sulf2, Plin4, Ddt, Rasa3, Abi3bp, Il33, Cygb, Aox1, Ccn5, Cirbp, Fzd1, Fam229b, Abcb4, Atg16l2, Tdrp, Scel, Rarres1,
Hoxb5, Scg2, Jmjd8, Ednrb, Abhd3, Rras2, Olfml3, Cerk, Enpep, Lrrn4cl, Efs, Mal, Rsph9, Sphk1, Tnxb, Smarcc2, Lrg1, Tle2, Ugt1a10, Hmox1, Wnk4, Ostm1, Lhx2, Greb1, Bscl2,
Rorb, Suox, Ggt5, Bicc1, Tmc6, Timp3, Sparcl1, Cd36, Rnd2, Tap2, Gpnmb, Mbp, Heg1, Calhm6, Dkk3, Col4a2, Fam13c, Ackr3, Ift70b, Mpped2, Aoc3, Hnrnph3, Alpl, Rnf167, Abca1,
Ankrd42, Satb1, Tmem223, Smoc1, Pogk, Cdk19, Igdcc4, Phyh, Enpp5, Mest, Pmp22, Pde5a, Tmem158, Synpo, Gstt1, Igf2bp1, Nrbp2, Vnn1, Sned1, Agtr1a, Sorcs1, Myrf, Ninl, Ppm1h, Thbd,
Col6a2, Tmem53, Ephb6, Cldn15

Down-regulated or lower (229):
Ablim3, Acot7, Adamtsl3, Adcy7, Adcyap1r1, Adh7, Alcam, Aldh1l2, Angptl2, Ankrd37, Aqp1, Arsj, As3mt, Asns, Aspm, Ass1, Atf3, Bach2, Basp1, Bbs12, Bcat1, Cadm4, Ccn4, Ccne2, Cd24a,
Cdc42ep3, Cdc6, Cdca7l, Cdsn, Cela1, Cenpe, Cenpf, Cep55, Cers4, Cgref1, Chac1, Chst15, Cnn1, Crip1, Cspg4, Csrnp1, Cthrc1, Dact1, Ddias, Depdc1a, Dkc1, Dkk2, Dpep1, Dpysl3, Dusp4,
Dusp5, Dynap, Dyrk3, Egr1, Egr2, Elfn1, Elovl4, Emp2, Eno3, Ereg, Eva1b, Exo1, Fabp5, Fabp7, Fam111a, Fam131b, Fancb, Fhl1, Flnb, Flrt2, Foxp2, Fxyd5, G2e3, Gdf15, Gdnf,
Gjb4, Gnai1, Gnb4, Gpr153, Gpt2, Grem2, Gsta1, Gsta2, Gsr, Hacd4, Haus6, Hbegf, Hck, Hells, Hes1, Hey2, Hmga2, Hmgb3, Htra1, Ifrd1, Ifrd2, Igsf11, Il11, Il15, Il1rl1,
Ipo7, Itga6, Itpr3, Itprip, Ivns1abp, Kcnc2, Kcnk2, Kcnk6, Kcnn4, Kctd15, Khdrbs3, Kif11, Kif23, Kif26b, Klf5, Knl1, Krt7, Lama2, Lama4, Lancl2, Lancl3, Lce1f, Lmo1, Lmo7, Lpar4,
Lpin3, Lrp8, Lrrc8c, Lsm2, Mamdc2, Map2, Map6, Mcm2, Mex3b, Mir17hg, Mki67, Mlh3, Mmp13, Mnd1, Msn, Mthfd2, Mybl2, Myo1b, Naalad2, Nap1l2, Ncam1, Ncapg, Ncapg2, Ngef, Nipal1,
Noct, Myc, Nostrin, Nox4, Npy1r, Tec, Pbk, Pcdh18, Pck2, Pdlim4, Pgap4, Phgdh, Plac8, Plk4, Ccn3, Pmaip1, Polr3g, Postn, Ppbp, Ppid, Ppp1r1a, Prelid2, Psat1, Ptgs2, Rac3,
Rad18, Cck, Ripor2, Rlf, Rnf128, Rps6ka4, Rrad, Sacs, Schip1, Selp, Serpinb2, Serping1, Shcbp1, Sinhcaf, Slc16a3, Slc17a6, Slc25a13, Slc39a10, Slc7a5, Slco4a1, Slit3, Smarca1, Smc2, Smc4, Smco4,
Smoc2, Snhg3, Sp8, Svip, Tagln, Tent5a, Tes, Tfrc, Tgfbi, Tgif1, Thy1, Tll1, Tm4sf1, Tmem47, Tnc, Tnfrsf11b, Trib3, Tro, Tslp, Tspan2, Tubb2b, Ube2c, Uhrf1, Unc5c, Usp1,
Vldlr, Blm, Wdr74, Wnk3

Study: GSE30323
